Organism: Homo sapiens
Source: Harmonizome dataset CM4AI KOLF21J CRISPRi Gene Perturbation Atlas
Set type: gene perturbation
Association: gene-gene perturbation associations by differential expression of gene A following perturbation of gene B
Measurement: gene expression by RNA-seq

Increased expression (278):
ZSWIM2 SLC6A3 TNRC6B SPAM1 TRIM15 NDST4 RAX PKP1 TMEM151A SSTR1 GJB1 PAX6 APOA2 SLC6A18 TMPRSS11D TMIE PTPRH PTPRQ CCDC81 CD300LG ATP13A5 RS1 OR2A1 HBA2 SLC22A11
MEP1A GJA3 TCL1A ASB10 CYP27B1 HES2 CYP4A22 FGF7 RNASE6 TPRX1 SMCO1 CYSRT1 ABRA MRGPRX3 GALNT5 TMEM88 B3GNT8 CRYGN OPRL1 GPR22 TAL1 C19orf38 CXCL2 PCDH8 GNAT3
TDRD9 SHISA7 SMIM9 FABP12 DPPA3 MMP13 LOC124900192 CFAP206 TERB1 TAFA3 JAML AJM1 SLURP2 TMEM275 GRAMD2A OTOA ROPN1L CAPN9 STX11 CFAP107 MAJIN CATSPERH LOC114841035 OR56B2 SPATA31F1
SMIM42 KIF1C-AS1 NOTCH2NLB TMA7B H2BC12L CIBAR2 EZHIP DEFB131A PKD2L1 MLN S100G CCR3 PRR4 ARMS2 PIWIL1 CCDC121 TBX3 APOBEC1 SLC45A2 IL4 IL6 GOLGA6L4 IL1R1 TINAG FOXN4
PDF ASB4 MIOX MYPN OR52E6 CFC1 HS2ST1 ARL14EPL PARVG CSAG1 CDKL5 CD48 TBPL2 KCNA6 CXCR5 CST7 CERKL FCRLA TPPP3 GPR12 AMN CLIC5 CRHBP GPR68 QRFP
GOLGA6B APOH NPIPB15 KCNK9 CA5A DNAJB13 F13B CTXN3 LRRC15 TMEM204 SEC14L6 VWA3B TDRD10 NUPR1 C2CD4B CLEC4G CBX8 WFDC1 DHH CYP26B1 THTPA CHRNA2 DPRX ZNF843 GRIN3B
NOX1 MKRN3 CAMK2A PSKH2 CIDEA OR52N4 CD80 LIF RHAG GPBAR1 NPY2R ERVV-2 SFTA2 DEFB134 CD8A CGA SYTL4 OR52N1 GOLGA8R BTG4 TGM1 ZNF835 PGM5 ACAN C10orf90
FKBP1C SYNGR4 GPR149 LGALS14 MEPE CARD9 ABCA10 AMER2 OR1B1 HSPB2 ZMYND15 WNT4 POTEI GH2 WNT2 PRSS50 SLC25A48 UNC5D NOLC1 RNF146 HASPIN CPLX2 MMRN2 SMIM7 VWA2
RC3H2 DNAH10 RGS5 CORO1B ZRANB3 DTD1 PPIP5K1 CXCL12 CCDC180 CCDC171 OSBPL8 GNAS SLC39A3 SULT1A2 MLIP MMP20 IL1RAPL2 ANKUB1 CYS1 RASA1 BCL2L11 SV2A DCLRE1B TMEM37 TNRC6A
AGAP9 BAHD1 ZNF587 KDM4C LARGE1 BMPR1B TUSC3 CADM1 NLGN4X LRFN3 AFF4 NOL4 CTNNA3 ZNF623 RELA ACTR3B CSPP1 LRRTM4 TMEM268 STIMATE FBXO22 CLEC19A ARHGAP45 MTNR1A TDRD6
DYNLL2 PLAGL2 TMEM42 RSRC1 TWF1 IRAK1 FNBP1 TMPRSS2 RGS12 OPRD1 FOXN3 UTRN SLC19A1 TATDN2 GSS SPDYE21 PAPSS2 NOTCH2NLA STK32A FAM13B RPAP2 PCBD2 XNDC1N PPP2R5C COL4A2
HSPG2 KLHDC8A CSNK1E

Decreased expression (114):
TENT4B CSTL1 SLC16A6 HECTD3 PRRT1B CRYL1 TGFB3 CA2 GNAT2 RPL3L CACNB1 MS4A15 TMEM217 SLC23A1 CPLX1 KISS1R ITIH4 RASA4B PON3 P2RY2 FAM13C MCHR1 FKBPL DUSP8 SF3B1
SLC2A7 XKR3 HNF1B BEST2 BARX1 EXOC3L4 LEF1 CALCA PPP2R5E CPNE5 ARHGDIG CHRNA10 ANKRD7 SGK2 HSF5 TMED9 SSC5D CXCR2 EXD1 SIRPA PRSS27 IL17C NDUFB7 CCDC159 CCDC134
PWWP2B SUMO1 PGP CR2 RPS6 LCLAT1 LRPAP1 TAPBPL BTN3A2 CA9 EMILIN1 C2CD2L SLC3A2 HNRNPA2B1 MAFA ADAMTS13 MORN4 GDF3 PSMB5 NAPA MLYCD KCNK13 ENO1 SYDE2 SEMA4F
HNRNPA1L2 TPTE2 FBXO4 SPCS2 WDR1 ANKRD33B UQCRB SIRT2 TPD52L1 FGFR3 TSPO COQ5 PGGT1B VPS25 DFFB COQ6 HACD3 PPP2R5D SLIRP ZCCHC2 COL23A1 BLM FRZB RAB9B RPS3
LAMTOR4 MRTO4 RPL35 TAB1 BLTP2 PCDHB3 PSENEN PXDNL PLPPR4 ARMC3 SET SEMA3C TAF6L GSTZ1

Gene set: ADAM17
ADAM metallopeptidase domain 17. This gene encodes a member of the ADAM (a disintegrin and metalloprotease domain) family. Members of this family are membrane-anchored proteins structurally related to snake venom disintegrins, and have been implicated in a variety of biologic processes involving cell-cell and cell-matrix interactions, including fertilization, muscle development, and neurogenesis. The protein encoded by this gene functions as a tumor necrosis factor-alpha converting enzyme; binds mitotic arrest deficient 2 protein; and also plays a prominent role in the activation of the Notch signaling pathway. [provided by RefSeq, Jul 2008] (NCBI Entrez Gene Database, 6868)
